Compound: 1,4-chrysenequinone
Species: Homo sapiens
Database: DSigDB
Evidence: expression signature from Connectivity Map microarrays

Down in HL60 cells (13):
UNG, EBNA1BP2, SLC19A2, NETO2, NARS2, DDX21, HGF, SLC39A14, BCL11A, CTPS1, MYC, BCL2, CCND2

Up in HL60 cells (47):
BAG3, CXCL8, DNAJA1, DNAJB1, DNAJB4, DNAJB6, DUSP4, FTH1, FTH1P5, GABARAPL1, GABARAPL3, GCLM, H2AC17, H2AC7, H3C1, H3C10, H3C11, H3C12, H3C2, H3C3, H3C4, H3C6, H3C7, H3C8, HMOX1,
HSP90AA1, HSPA1A, HSPA1B, HSPA4L, HSPA6, HSPA8, HSPB1, HSPH1, ID2, ID2B, IER5, IL24, ME1, NCALD, NQO1, RIT1, SLC7A11, SNORD14C, SNORD14D, SQSTM1, TMEM135, TXNRD1

Down in PC3 cells (57):
ALMS1 ARHGEF7 BHLHE40 CAPN2 CAPRIN2 CASP8AP2 CCNL2 COX20 CREBZF CROCCP2 CSTF2T EIF4A1 ELOA EML4 F2RL1 FZD4 GRAMD1B HIVEP2 JRK KHNYN KLHL9 MID1 MRTFB NACC2 NFYA
NKTR PALB2 PAXIP1 PCBP2 PLEKHA5 POLR1C POLRMT PPFIBP1 PRP4K PSD3 RACK1 RALGAPB RPL10 S100PBP SCAF8 SF1 SHTN1 SNORA48 SNORA67 SNORA70 SNORD10 SNORD95 SNORD96A SPRED2 SPRY1
SPRY4 SYNJ2 TARDBP TCF7L2 TUT4 UBR5 WDR5B

Up in PC3 cells (119):
IL11, BAMBI, KCNJ2, HSPB1, FOSB, UBBP4, HSPH1, ZFP36, TENT5C, LRIF1, IDI1, RND1, UBE2D1, GLA, GEM, HERPUD1, HSPA1B, CRYAB, JUN, HMOX1, TRIM26, GDF15, UBBP1, NR4A2, ATP6V1C1,
KIN, ATF3, TUFT1, SLC3A2, HSPA1A, SNAPC1, MAFF, FOS, CCN2, KRT6B, EGR1, MMP10, EIF5, PMAIP1, PGF, C21orf91, KRT6A, DNAJB1, AHSA1, AKAP17A, GADD45A, S100P, MATCAP2, PELI1, DNAJA1,
DNAJB4, PLAUR, TSC22D3, HSPA4L, HSPA4, CXCL8, SIK1, FKBP4, LGSN, MICA, DUSP10, RAI2, NR1H4, MICB, CACYBP, GABARAPL3, DDIT3, IRS2, CLK1, GABARAPL1, HSPA2, ZNF473, CLU, CHST11, DUSP1,
H2AC18, DNAJB9, PPP1R15A, SGK1, USPL1, SERPINH1, UBC, TNFSF9, HSPA1L, CRISPLD2, SLC7A11, CDKN1A, ARC, DUSP2, ADM, HSPA6, NXF1, RGCC, MMP1, H2AC19, ARG2, DDIT4, KRT6C, TENT5A, TSPYL2,
HOPX, BAG3, IER5, HBEGF, CSRP2, ZNF394, TPST1, RHOB, GADD45B, KLHL24, YTHDC1, MSX1, SMAD7, MRPL18, CHAC1, HSPB8, ISL1, OXTR, F11R
